Organism: Homo sapiens
Source: Harmonizome dataset Tahoe Therapeutics Tahoe 100M Perturbation Atlas
Set type: drug perturbation
Association: gene-drug perturbation associations by differential expression of gene following drug perturbation
Measurement: gene expression by RNA-seq

Increased expression (100):
APOB, SERPINE1, LRMDA, CFB, FNDC3B, SPTBN1, ITGA2, ELL2, GPAM, RPS12, MYH9, DHRS2, AFDN, ABTB3, SVIL, HIF1A, FAT1, MRTFA, NKD1, LRRTM4, SPATS2L, MAP4K4, IGFBP1, MDM2, PLCB1,
VPS54, STAT1, B4GALT5, HNRNPA1, TRIO, ITGB5, RALGAPA2, PRAG1, SMAD3, RPL37A, FN1, RTN4, DCBLD2, PTPN12, ARHGEF18, TXNRD1, TNFAIP3, YAP1, ENO1, MALRD1, ANKRD10, TGFBR2, EEF1A1, ANKRD11, RELL1,
RPL23, CTNND1, DOCK4, NRIP1, HLF, BCL2L1, JMJD1C, OSMR, ARHGAP9, JAK1, ACTR3, CRLS1, MAP3K2, FOXO1, UBE2E3, ITGB1, GRB10, SESTD1, ALPK2, LCOR, PELO, HNRNPH1, KLF6, FRMD5, LRBA,
AGFG1, DIP2B, PLAC8, SET, RPS7, KDM7A, NCKAP1, ASAP2, RPL26, STRN3, TGFBI, MACF1, CTNNA1, IMMP2L, ENAH, EIF4B, COL7A1, HNRNPD, PKP4, FERMT1, ICAM1, CLTB, JAG1, ITCH, IL4R

Decreased expression (100):
- SERPINA1 (serpin family A member 1)
- GAPDH (glyceraldehyde-3-phosphate dehydrogenase)
- AHSG (alpha 2-HS glycoprotein)
- AKAP12 (A-kinase anchoring protein 12)
- PLOD2 (procollagen-lysine,2-oxoglutarate 5-dioxygenase 2)
- CP (ceruloplasmin)
- SCD (stearoyl-CoA desaturase)
- PDLIM5 (PDZ and LIM domain 5)
- SERPINA3 (serpin family A member 3)
- APOA2 (apolipoprotein A2)
- MT2A (metallothionein 2A)
- GK (glycerol kinase)
- FTL (ferritin light chain)
- ERRFI1 (ERBB receptor feedback inhibitor 1)
- INTS6 (integrator complex subunit 6)
- GBE1 (1,4-alpha-glucan branching enzyme 1)
- GMDS (GDP-mannose 4,6-dehydratase)
- HSP90B1 (heat shock protein 90 beta family member 1)
- GNAS (GNAS complex locus)
- RPS6 (ribosomal protein S6)
- ACSL4 (acyl-CoA synthetase long chain family member 4)
- NPR2 (natriuretic peptide receptor 2)
- PLIN2 (perilipin 2)
- STAU1 (staufen double-stranded RNA binding protein 1)
- FAM107B (family with sequence similarity 107 member B)
- APLP2 (amyloid beta precursor like protein 2)
- RPS24 (ribosomal protein S24)
- FBF1 (Fas binding factor 1)
- STK17A (serine/threonine kinase 17a)
- ARIH1 (ariadne RBR E3 ubiquitin protein ligase 1)
- NDRG1 (N-myc downstream regulated 1)
- C3 (complement C3)
- MT1E (metallothionein 1E)
- HDLBP (high density lipoprotein binding protein)
- TRIM26 (tripartite motif containing 26)
- MARCKS (myristoylated alanine rich protein kinase C substrate)
- KIF21A (kinesin family member 21A)
- GPC3 (glypican 3)
- HSPD1 (heat shock protein family D (Hsp60) member 1)
- MT1G (metallothionein 1G)
- IRF2BP2 (interferon regulatory factor 2 binding protein 2)
- SLC2A3 (solute carrier family 2 member 3)
- RBPJ (recombination signal binding protein for immunoglobulin kappa J region)
- TFPI (tissue factor pathway inhibitor)
- PERP (p53 apoptosis effector related to PMP22)
- HSPA5 (heat shock protein family A (Hsp70) member 5)
- RPLP0 (ribosomal protein lateral stalk subunit P0)
- SLC9A1 (solute carrier family 9 member A1)
- APOA1 (apolipoprotein A1)
- PDGFB (platelet derived growth factor subunit B)
- UGP2 (UDP-glucose pyrophosphorylase 2)
- H1-0 (H1.0 linker histone)
- VEGFA (vascular endothelial growth factor A)
- APOE (apolipoprotein E)
- ATF7IP2 (activating transcription factor 7 interacting protein 2)
- UGDH (UDP-glucose 6-dehydrogenase)
- PKM (pyruvate kinase M1/2)
- HSP90AA1 (heat shock protein 90 alpha family class A member 1)
- MBNL2 (muscleblind like splicing regulator 2)
- ASPH (aspartate beta-hydroxylase)
- RRBP1 (ribosome binding protein 1)
- ZSWIM6 (zinc finger SWIM-type containing 6)
- CHST15 (carbohydrate sulfotransferase 15)
- PTPRK (protein tyrosine phosphatase receptor type K)
- SLC7A11 (solute carrier family 7 member 11)
- MAGI2 (membrane associated guanylate kinase, WW and PDZ domain containing 2)
- NABP1 (nucleic acid binding protein 1)
- PNRC1 (proline rich nuclear receptor coactivator 1)
- AHNAK (AHNAK nucleoprotein)
- ATP1B1 (ATPase Na+/K+ transporting subunit beta 1)
- BRD2 (bromodomain containing 2)
- TPT1 (tumor protein, translationally-controlled 1)
- PEG3 (paternally expressed 3)
- DTNA (dystrobrevin alpha)
- ARL6IP1 (ARL6 interacting reticulophagy regulator 1)
- ZHX2 (zinc fingers and homeoboxes 2)
- PLA2G2A (phospholipase A2 group IIA)
- CPE (carboxypeptidase E)
- RPLP1 (ribosomal protein lateral stalk subunit P1)
- NPAS2 (neuronal PAS domain protein 2)
- LYZ (lysozyme)
- P4HB (prolyl 4-hydroxylase subunit beta)
- HOMER1 (homer scaffold protein 1)
- ATP10A (ATPase phospholipid transporting 10A (putative))
- P4HA1 (prolyl 4-hydroxylase subunit alpha 1)
- SERTAD2 (SERTA domain containing 2)
- ACTG1 (actin gamma 1)
- PSD3 (pleckstrin and Sec7 domain containing 3)
- FUS (FUS DNA/RNA binding protein)
- EGLN3 (egl-9 family hypoxia inducible factor 3)
- GDF15 (growth differentiation factor 15)
- FOXO3 (forkhead box O3)
- AGAP1 (ArfGAP with GTPase domain, ankyrin repeat and PH domain 1)
- PDIA3 (protein disulfide isomerase family A member 3)
- TOX3 (TOX high mobility group box family member 3)
- UBE2H (ubiquitin conjugating enzyme E2 H)
- ARHGAP18 (Rho GTPase activating protein 18)
- RPL34 (ribosomal protein L34)
- FABP1 (fatty acid binding protein 1)
- TBC1D8 (TBC1 domain family member 8)

Gene set: Chlorhexidine (diacetate)_HepG2/C3A
Chlorhexidine (diacetate) perturbation in HepG2/C3A cell line (Tahoe Therapeutics)
